Organism: Homo sapiens
Source: CM4AI KOLF21J CRISPRi Gene Perturbation Atlas, Harmonizome

Up-regulated genes (292):
RPS18, HACD4, SOHLH1, HCRTR2, FMO3, NCF1, SEMA4C, ZNF8, FPR1, CCDC179, CD69, TRAP1, BTNL3, EPHX4, MSANTD5, SHISA7, TXLNB, PSMC2, GOLGA7, ELF5, EVI2A, NHLRC1, KCNE4, OST4, DCX,
FAM187B, MS4A5, ITGA11, CD38, LCLAT1, SBSN, SELENOW, MEOX1, CLEC19A, C7orf57, KRT13, TRIM62, CBX2, C18orf63, MANSC4, MIP, LRRC49, EPCIP, OCIAD1, RNASE11, FBXO39, TMEM237, TMPRSS3, TSC1, CCL19,
TREX2, SEMG1, DMKN, IRF8, ADAT3, TFAP2A, WFDC10A, CCDC92, PCDHGB7, KRT3, PLVAP, HIC1, FAM178B, CABP4, STEAP4, OR5P3, PPP1R3C, LRRC19, CHCT1, C1QL2, C6orf52, CRHBP, TMEM269, CRYGS, COQ4,
SPMIP9, CPA2, APOL6, CXorf58, NHLH1, H3-5, FAM153A, CD6, MUC22, C2orf66, GSS, LY6K, C4BPA, CYTH4, HTR4, EMC4, CCR6, MMP12, FREM1, P2RY6, TNNC2, GATAD1, MILR1, QRFP, LVRN,
MUSK, GCSAM, WFIKKN2, MS4A13, DQX1, DHRS1, NPY5R, TMEM150B, SPATS1, SERF1B, KRT23, NMUR2, POTEE, MAFA, MIS12, TBXA2R, CACNG6, ACCS, GABRR1, ADAMTS18, NBDY, PEBP1, PLIN1, TCAP, SLC7A13,
ATP9A, SLC35D3, RFC1, CATSPERZ, RAD21L1, PAX5, MAB21L2, GPR68, CCL27, GJA10, IL12A, NUTM2B, SLC37A2, AK2, ARHGAP6, VPREB3, PTRHD1, ECEL1, ARID5B, RRM1, FSD2, C8orf89, LRRC25, HTRA4, ZNF691,
SHROOM2, DRC7, RSBN1, CARD18, TNS4, GNG13, NDUFB6, ZNF726, GJA5, PTH1R, MYL4, OC90, CCDC8, ZIK1, DBH, CEACAM16, CHPT1, ATXN10, CD8A, COTL1, PCDHGB1, SPRR2G, SLC39A5, PCDHA12, DSG1,
ZNF534, KCNK15, RPL4, NDUFB2, LYZL1, KCNV1, GDF6, NKPD1, EID1, DLL4, MYEOV, BTC, CCAR1, TUBB8, IKZF4, CYP2F1, HCRT, CIMIP2B, RNF112, MYF6, CYP2A6, CCN5, UBE2U, SYCP1, SLC39A7,
HSPE1, TBX1, GABARAPL1, ZAN, ZW10, VWC2L, CLSTN1, ASGR2, CD209, GNAI2, TCEAL3, DRC5, CHI3L2, TUT7, C15orf62, C1QTNF1, PTPRC, IL21R, RLN1, GPR149, SPINK9, CELSR2, B3GNT8, LIPC, CD53,
ACSL5, TRPC7, FNDC8, RFWD3, NPY2R, LRRIQ4, C19orf44, DBX2, PCARE, TMPRSS12, TMSB15C, BCAR1, SLC10A6, SKOR2, MYOF, MAB21L1, HORMAD1, COL1A1, PIK3C2G, NOG, TMEM271, NR1H4, COL9A2, SH2D6, CDC42EP2,
RIPOR1, FAM90A1, KLRF1, ERICH4, H4C6, SECTM1, ACKR2, SERTM1, NANOS3, KRT15, COX7C, OR56A4, C22orf31, UBA7, TMEM190, JAML, SPATA22, CKS1B, NUTM2D, ADAD2, PLEKHS1, CFAP141, DIO1, ELMO2, PRDM6,
THAP7, MMP15, ZGPAT, FOXL1, XKR3, GJB3, MYO7B, SPTBN5, PAX1, FBXO47, NFIX, MPL, ERVFRD-1, NTN5, EML1, PICK1, EDN3

Silenced gene: SRA1
